Gata6-As1 Cultures Cardiomyocyte Day GSE157369 1
Homo sapiens, Enrichr library RNAseq Automatic GEO Signatures Human

Study: GSE157369
Set type: genes differentially expressed between conditions of a GEO RNA-seq study

Up-regulated or higher (250):
ROR1, MBNL3, CNKSR2, CNR1, ARHGAP8, CLDN3, DMKN, UBP1, LLGL2, HHIP, TAGLN2, SLC29A1, SLC35B2, PRRG4, LY6E, SH3GL2, ADGRV1, CLN8, VEPH1, SOCS3, GAD1, SMAD7, ZNF799, ATF5, COL9A3,
ITPKB, GJA5, FTH1, MYO3A, RBMS1, SSBP3, ANO1, MYO5B, LSR, NHERF1, CYP2S1, PPL, TRIM11, PABIR3, FOXA3, GOLPH3L, DOCK8, FOXJ1, SLC7A5, USP24, DLC1, PAPSS1, SEMA4D, MTARC1, EPB41L4A,
EPCAM, NSMCE3, GRB10, AAGAB, FUT1, KLF5, ISM1, ARAP3, KDM4A, MANEA, LYPLA2, CLCF1, SULF2, SPHK2, ADCY8, COL4A1, COLEC12, MARVELD2, CORO1B, F11R, SHROOM4, SPRY2, QSER1, FOSB, ESRP1,
TJP3, NQO1, CLDN6, CAMSAP3, LARGE2, SMAGP, SFRP1, CCKBR, HDAC7, BCR, PCSK2, SOX13, KIF1C, STON2, APOA2, SPSB1, BICDL2, CDC42BPG, PPP2R2B, TMPRSS2, TRO, B4GALT1, SLCO2A1, DENND1C, RPRM,
RAB20, VPS4B, ZNF792, GDNF, ZBTB38, CXCR4, RHOB, IGSF9B, ESRP2, PRSS8, KIF1A, TNS3, THBD, CDH8, PCDH1, TRIP6, AGL, KITLG, AC096949.1, ITIH5, ZNF443, RBM47, PTCHD1, ALPL, KDF1,
UCHL1, SACK1B, PERP, ATF3, GCH1, CLVS2, PAMR1, MYLIP, SLC25A44, CEP170B, MXRA5, MAL2, KLHDC7A, HNF1B, GALNT18, ITGA6, SLC11A2, TLE1, SLC35A2, SLC43A2, EFCAB14, SMPDL3B, CDC50B, FAM184A, PRKAR1B,
COL4A6, NFKBIA, NECTIN2, EPS8L2, CMTM3, NPC1L1, FAM111A, ATP8A1, ID1, ARHGAP18, TRAF4, GLDC, SCNN1A, TYRO3, GAS6, MCC, PLPP3, ZNF701, TRPC4, FOXA2, PKP3, SPINT1, RHPN2, PPFIBP2, FOXA1,
SEC11C, CRB3, PDLIM1, TCN2, ETS2, TSKU, COL4A2, NCOA4, TUBB2B, FJX1, KCNG1, ATP1A1, CELSR1, RAB17, ENTPD6, ZNF281, AP5Z1, ADM, ZSCAN25, OLFML2A, ITPR3, ARHGEF16, HS6ST1, DBNDD1, XKR7,
RASSF10, BTK, STX3, MARVELD3, ANXA2, MYB, IRF6, TRMT9B, VIPR1, ARHGEF15, CTSH, PLPP4, SPRING1, NOTCH3, ARVCF, SLC6A6, DIO3, RTN4RL1, PCDH10, INA, JUN, N4BP3, CD320, ZNF48, PEG10,
ZNF845, TM4SF18, PPM1H, HTR1D, SOX17, NBPF12, CDH2, LRRN1, BSPRY, RAPGEF5, CLDN7, USP43, COBL, EPHA2, EFNA5, PDE2A, LDLRAD3, GRB7, PHACTR2, RAB25, LMNA, LONRF3, MAP7, CISD3, SLC35F2

Down-regulated or lower (250):
MYO7A, COL25A1, FBN1, CCDC74B, ATP2A2, CNIH1, CDH10, AKAP12, H1-2, MAOA, GRK3, DGKE, C14orf132, WSCD2, IFIT5, DGKH, TWIST1, MAPRE2, COL6A3, GK, SLC25A12, NID1, CACNG7, SPARC, TMTC2,
H2BC21, UBE2L6, NPTXR, TMEM74B, PPP1R14C, MTR, ARHGAP31, SIPA1L2, CNOT6, SNAPC3, USP33, GGA2, IRX5, LRRC55, CAST, KIAA0586, PRR11, NSG1, SNX27, CEP85, ALDH7A1, PLAUR, MBOAT1, PTBP2, PHTF2,
PAN2, TRIL, NLRP1, CNTRL, FBXO43, HMGN5, APCDD1L, PRSS12, RHOQ, MCUB, ZBED8, ZCRB1, PPM1J, JAG1, TOP2A, GDAP1L1, ELFN1, FNDC4, UBE2T, IRX3, MYH10, BACE1, TNS1, SELENOM, CEP44,
ELAPOR1, SEPTIN2, DOCK4, CAMLG, ADAMTS3, OSBPL5, DNM1P47, DECR1, RTL5, GNAO1, DAAM2, MPP7, PPFIA2, CMKLR1, WNT5A, C1QTNF6, PRKCB, PAQR3, CBX6, ALDOC, ZC3HAV1L, PTTG1, SLC41A1, RNF175, WDR6,
COL16A1, OSGEPL1, AMPD2, CCDC88A, SLIT3, DGKG, CEP85L, ANGEL1, H3C2, XPNPEP1, HECA, ABLIM1, CAMSAP2, ASPH, AC011043.1, CHRD, ACACA, DOCK11, MARF1, COL1A2, ALDH4A1, FAR2P2, NFATC4, FOXC2, SPC24,
LRP2BP, HK1, CYRIA, KCNJ5, DEPDC1, DCX, CNTFR, SLIT2, AIP, HABP4, PELI2, B2M, CBX5, SCARA3, ZBTB18, DUSP19, ZSCAN2, CS, EEIG2, PEAK1, HADH, CETN3, CACNA1A, SORBS1, PLPPR2,
CKAP4, GABBR1, ITGA1, USP13, AARD, RAB3C, ARK2C, NFIC, C10orf71, FAM13A, SKAP2, PPP3CA, SLC5A12, ELN, ST6GALNAC4, FHL2, FSHR, HSPB8, RABEP1, H2AC6, TRPC1, MIB1, HSD17B11, SH3GL3, NIN,
TCEAL5, PLA2G12A, FHL1, HECTD2, ACSL4, ZNF704, BMERB1, ASTN1, ATP8B2, UAP1, WWC3, JAK2, NXPE3, GYPC, BCHE, CREBZF, SUGT1, TPM2, FKBP9, ZNF519, PARP8, GNE, MPDZ, NEK7, PRKG1,
ALG13, EFS, TENM4, PLCL2, LRRC20, SESN3, ZNF37BP, MAP4K5, LPAR3, PLAG1, PCDH7, FRMPD3, OGDHL, GPRIN3, LIX1L, VSTM4, ATP11B, GPR161, DZIP1, SLC25A40, H2BC5, HRH2, IGF2BP3, PURA, HMGN3,
SPIRE1, C8orf88, TRIM14, ATRNL1, SLC16A1, RAP2A, MTURN, TSHZ1, MLF1, RAB27A, ICAM5, LNP1, PDE4D, PRKD1, CLCN4, HEYL, FBXL4, ADAMTS9, MPHOSPH9, ADGRB2, STX1B, ATP1A3, C3orf70, ADCY9, MEST
